# Dimensional Matrix Three-Dimensional Cultures GSE130590 1

Organism: Homo sapiens
Source: Enrichr library RNAseq Automatic GEO Signatures Human
Set type: genes differentially expressed between conditions of a GEO RNA-seq study

Up-regulated or higher (250):
SMO ANO5 KRT87P SNRPN RPS27L SLC16A4 FCGR2A ZFY DNAJC22 MYH14 SEPTIN5 H2BC21 RND1 FGF2 IGSF11 ZNF460 CGREF1 NLGN4Y WASHC5 DHRS3 ACOT1 AKR1B1 H3C11 HOGA1 DPYSL4
IGF2BP1 C14orf132 MAP7 FKBP10 H2BC18 DLL3 UGDH CYP24A1 NRCAM H2BC3 PRKD1 H2AC11 H3C15 DRD1 TBX18 TRNP1 DGCR5 TM4SF18 CRIP1 HOXA3 HOXA1 ALDH1L2 PRAME H1-5 TXLNGY
RP11-443P15.2 SLC22A17 TMSB4Y DCDC1 ADD2 HNF1B H2AC13 FOXL2 SLFN11 H3C1 DOK4 SLC27A5 ANKRD30A PDE4D MLLT11 ZNF280A COQ8B RASGEF1A CPLX2 CD109 ALDH3A2 KLHDC7A RP11-145E5.5 PKD1L2 FBXW10
H2BC12L HORMAD1 RP11-632K20.2 ZNF711 NLRP2 WNK2 ALPK2 LIN28B H2BC15 H2BC14 HNF1A SEC14L4 H3C14 CNTLN ADRA2C MAP7D2 FUOM HOXB7 PALM PHLDA3 JCAD FKBP1B PCED1B CEP68 UNC5D
PROC ATP9A EDA2R LONRF2 RPS2P5 NPEPL1 FBN2 H2BC17 ALDH1A1 GIP CIB2 EIF1AY ZP3 H2AC12 HPGD HS3ST6 UPK1B KDM5D H2BC10 BDKRB2 PTPN20 GCLC H1-3 PRKY H2AC18
H2AC20 H4C2 MEIS3 H2AC17 H2AC16 HOXA5 PLXNB1 DMRTA1 NR0B1 RAB26 TAFA5 H3C12 GCNT3 ASB9 TWIST2 H2AC25 AUTS2 HENMT1 UCHL1 H4C5 ANPEP H2AC21 TXNRD1 H4C8 CACNA1H
ZFP92 H3C3 H2BC12 FAM43B SLIT3 ERICH5 HSPA1A ST6GAL2 UGT1A9 ABCB6 LHX8 H3C10 UPK3B PLCXD1 SPARC RASSF10 H2BC6 RP11-701H24.9 HCN2 PLCG2 H4C16 DPYSL3 CLU H1-2 GABRB3
UTY GABRA5 DKK3 H3C2 ABCC2 MYOM3 PON2 H2BC13 IGFBP2 FOCAD H2BC11 PCDH9 SLC5A11 STOM ABTB3 ULK2 ARHGAP44 AC005086.3 COL5A2 AKR1C2 H3C6 FYB1 PGAP4 MGMT MTHFS
H2BC5 GSR BAAT IER5L AKR1C3 TMEM74B CCN5 H3C7 PAQR5 HOXD8 H2BC26 OPLAH H4C4 RHPN2 H4C14 H3C13 IRF5 KLHL9 H4C3 HIP1 HOXC9 EXOC3L4 NR5A2 H2BC4 MMP17
INA BOLA1 PARVB DDX3Y SYT13 TLE4 RSPO3 TBX3 SLC47A1 TNNI3 HNF4A HOXA6 ISL2 SGK2 ADAMTS10 IFNWP19 RPS4Y1 RYR1 STK32B EML1 SAMD11 FOXE1 H2AC14 SYNE1 H2AC4

Down-regulated or lower (250):
AC006538.4, AC009237.17, AC009237.8, AC009238.7, ACSS3, ADGRE5, ADGRF5, ADRB2, AFF3, ANKRD13A, ANOS1, ANP32B, ANTXR2, AOX1, APBB1IP, APBB2, APCDD1L, APLP2, ARCN1, ARHGAP31, ARHGDIB, ARID1A, ARMCX1, ATAT1, ATF6B,
ATN1, ATP1A1, BATF, BDH1, BRPF3, C1orf21, C22orf46P, C2CD2L, C6orf136, CARD16, CBL, CCDC8, CCL28, CDC42EP3, CDCA7L, CDH11, CDKN2D, CHERP, CHRNB1, COL12A1, COL13A1, COLGALT2, COX7B2, CREB5, CRTC2,
CRYBG1, CSPG4, CTC-359D24.3, CTD-2666L21.1, CXCL10, CXCL8, DEF6, DNMBP, DPF3, DTNA, DUSP7, DYSF, ECM1, EIF4EP2, ELAPOR2, ENTPD3, EPHX4, ERRFI1, FAM32A, FKBP1A, FKBP5, FNBP1, FOSL1, FUS, FUT8,
FYN, GAD1, GAS6, GBP1, GCNT1, GGT5, GNAO1, GPATCH8, GPR15, GPR153, GRAMD2B, GTF2H4, HBEGF, HEG1, HIVEP2, HLA-DOB, HNRNPD, HNRNPH3, HNRNPUL2, ICAM1, IFI16, IL15RA, ILDR2, INHBA, INSYN2B,
IRAK3, ITGA1, KCNIP3, KCTD12, KCTD20, KHDRBS3, KRABD1, L1CAM, LAPTM5, LDLR, LEF1, LLNLF-173C4.2, LOXL1, LPXN, LRRC61, LY75-CD302, MAGOH, MAPK13, MAPRE1, MCTS2, MDC1, MEF2C, MMP1, MOCS1, MSLN,
MT-ATP6, MT-ATP8, MT-CO2, MT-ND2, MT-ND3, MT-ND4, MT-ND4L, MT-ND5, MTCL2, MTCO1P12, MTND2P28, NAGS, NAV1, NAV2, NBPF26, NIBAN1, NLGN1, NLGN2, NLRP3, NMU, NRROS, NXF1, OXSR1, PAGE5, PARP8,
PATL1, PBX2, PDCL3, PDLIM3, PER3, PGCKA1, PHF1, PHF7, PKIA, PLAC8, PLAGL2, PLAT, PLB1, POU2F2, PPARD, PPIL1, PPP1R18, PPT1, PPT2, PRDM8, PRMT6, PROSER1, PRR3, PRRC2A, PRSS12,
PRSS2, PSPHP1, PSTPIP2, PTPN1, PTPRE, PTPRG, PXDN, PXK, QSOX1, RAB7A, RAC2, RANBP9, RASA3, RCAN1, RCSD1, RFTN1, RGMB, RIPOR1, RNF214, RP11-1275J23.3, RP11-34P13.15, RUNX1, SCAF4, SCN5A, SDAD1,
SDC3, SERPINB8, SETD1B, SHC3, SLAIN2, SLC17A9, SLC35E1, SLC43A3, SLC44A2, SLIT2, SMARCA4, STAC, STMN1, SUPT3H, TACSTD2, TAF15, TAF8, TAP2, TBC1D22B, TCEA3, TCFL5, TDP1, TEAD3, TENM3, TIMP3,
TINAGL1, TJP2, TMEM63A, TMEM71, TNC, TOMM34, TOMM6, TRERF1, TRIB2, TYMS, UBAP2L, UBE2V1, ULBP2, UTP3, VEGFC, WASF3, WLS, XPO5, ZFAND3, ZHX3, ZNF415, ZNF433, ZNF521, ZNF76, ZSWIM9

Study: GSE130590
